Organism: Homo sapiens
Source: Harmonizome dataset Carcinogenome Chemical Perturbation Carcinogenicity Signatures
Set type: small molecule perturbation
Association: gene-small molecule perturbation associations by differential expression of gene following small molecule perturbation
Measurement: gene expression by L1000 assay

Increased expression (1000):
CDPF1, MTHFD2, RAP1GAP, WFS1, RGS2, CHAC1, LRP10, ABHD4, CCDC92, KLHL21, MICALL1, AGR2, WIF1, TXLNA, DNAJB2, HMOX1, ABCB6, GLRX, PCK2, POLD4, BLCAP, DUSP14, ADRB2, FOXO4, CHIC2,
ARHGEF2, NOTCH1, CEBPG, SQSTM1, KDM5A, PHLDA3, OXSR1, AEN, STAMBP, HBA1, GARS1, TERF2IP, SLC7A11, TES, TMEM40, CSRNP2, CANT1, SKIC2, FHL2, LOC128125814, CHMP4B, FAT1, TUFT1, COMP, RELB,
DYRK3, UBQLN2, NLRX1, AARS1, CALCOCO1, PRAF2, SLC3A2, TXNRD1, DDX10, FYN, TICAM1, SARS1, SLC1A5, PLA2G15, CARS1, TRIB3, KEAP1, RNF220, GABARAPL1, DDB2, METTL22, PPP2R5B, NUPR1, PTGS2, ATF4,
PHGDH, VSIG2, YARS1, SLC1A4, STX5, INPPL1, MARS1, PHF21A, P4HA2, CTSL, FDXR, ITPKC, STXBP1, SERPINB8, ALAS1, GFPT1, CAMTA2, IQSEC2, GZMH, GTF3C1, LARP6, AMOTL2, KRT34, PSAT1, DRAP1,
HERPUD1, ATMIN, TFE3, IPPK, TBX21, IST1, GCC1, YIPF1, TTC4, SLC7A10, PGPEP1, PPP1R13B, PLEKHF1, NDEL1, UGDH, ATF3, SMG5, KDM6B, ZNF212, RAP1GAP2, TEAD3, PTPN4, CEBPA, TWF2, STC2,
ARAP1, ULK1, SNX11, GPC1, KRT16, ASNS, TMCC2, ARFGAP1, FIS1, CTC1, PLEKHM2, CCDC90B, PYCR1, VPS11, TCEA2, VPS4A, AP5Z1, RABAC1, TIMM17B, TRIB1, MARCHF2, C6orf89, INKA2, TBL1X, ABCC5,
PMAIP1, NCBP3, EIF4EBP1, COG4, TMEM39A, SGSH, MAP1LC3B, GADD45A, GAS6, HIF1AN, WBP1L, PAOX, THBS3, DUSP8, KDM4A, IRF9, ARMCX6, TSC1, ZMAT3, NUAK2, ARHGEF5, TRIM62, ALOXE3, RNPEPL1, TRPM4,
WHR1, RABGGTA, ADO, KRT17, GOLT1A, TMEM127, PRSS8, SLC6A9, XPOT, NADSYN1, RABGEF1, TP53I3, UBAP1, RANBP10, POLL, CHFR, OSBPL2, FHIP2B, SCRN1, KLRD1, TRIM8, ZNF783, SLC38A7, ELAVL3, ZPR1,
DXO, VGLL4, RAB3GAP1, PLCH2, GOLGB1, TOM1, ARMCX3, STXBP2, CADM1, ATG2A, DOHH, LYPD3, VPS9D1, FBRS, RBCK1, BBC3, LOC114841035, STARD5, EHD1, NKG7, ELF4, PLK3, IFRD1, BRAF, TRIM45,
AP1G1, EPS8L2, SNX6, SYNRG, KRT6A, LMTK1, UBXN6, PRKRIP1, CPNE7, PLD3, PKP1, YPEL5, SPATA2L, LOC102724560, WIPI1, RSF1, ZW10, NXN, ADGRG1, HDAC5, NOSIP, RABEP2, ZNF358, INPP1, MAP6D1,
TMUB2, BAMBI, CCPG1, SNCA, KCNK1, CLTCL1, AVPI1, SLC2A6, WIPI2, DDX42, PPME1, VPS37C, ERCC1, BLVRB, KLRC4-KLRK1, TNIP1, ADGRE5, AOAH, NFE2L1, TINF2, ZFAND3, MNT, C2CD3, KCTD17, PLEKHO2,
NCF2, IL1RAPL1, CEP164, LIMS2, LIN37, ATP6V0D1, KIF21B, CD247, MAP2K3, GBA1, NBEAL2, GMEB2, STX8, SPATA20, GARRE1, IL36G, TRIM29, MEF2D, ZFYVE16, TRIM16, LRRC32, R3HDM4, TTC12, SERPINB7, RAB11FIP5,
PTPN6, MOSPD1, CDR2L, GNL1, GTPBP2, GNLY, SIRT7, RALGDS, WHRN, GAREM1, SIN3B, RNF10, PSEN1, FUT1, ATG13, KLRF1, POMGNT1, TAGLN, NRBF2, ANKRD11, DENND4B, HEATR6, B4GALT4, COX7A1, TM9SF3,
MBD1, MOK, PHC1, SLCO3A1, EIF4A2, ARID3B, GOLGA8N, RAB11FIP2, ZBTB43, AVEN, MAP1B, SHMT2, COPZ2, USP20, WNT5B, PLEKHA6, P3H3, NECTIN2, CUEDC1, DMTN, LOC124904942, SPSB1, DDA1, IQSEC3, CASZ1,
CAB39L, MVP, PLD2, N4BP1, NFRKB, LONP1, FICD, PDGFA, SLC9A5, UBE2L6, ATPAF2, CDK5RAP3, ATG9A, IRF6, SHFL, SLC12A4, AMN, PRKCZ, ABCF3, PICK1, PPP4R1, RRAGC, SLC9A1, ZNF768, BSDC1,
FXR2, RYBP, RGL2, VPS8, EMC3, CRISPLD2, ATOSB, SUPT5H, H2BC21, RNF39, BRD4, UPP1, WDR41, MAFG, UNC13A, ARID5A, CX3CR1, AAMDC, ACTC1, CDKN1C, SIRT2, KIFC3, KATNIP, KIF13B, PJA1,
MAGED2, TSNAXIP1, NUP58, JUN, JUP, CDC34, RNF40, KCTD5, APBA2, MAPKBP1, WNK1, HIP1R, MUC13, SLC50A1, MED8, P3H1, ARCN1, APOL2, PWWP3A, P3H2, LTBR, FBLN2, GPX2, NIT1, PI4K2A,
YJU2B, TTC38, MYL9, GDAP2, TYROBP, BDKRB2, ELMO3, RNF25, PTPN1, H2AC6, RIOK3, ABCG1, PIM2, SPINT2, OPTN, MARCHF8, CLBA1, IGF2R, SIK3, MCOLN1, CHMP1A, OPLAH, NUAK1, SIL1, SAMD9,
IRGQ, TRAPPC14, NMRK1, SLC39A2, POMT2, NXF2B, SPINT1, INPP5K, GAA, RASL11B, NPPA, ZNF446, RNF41, LAMB3, RASAL1, RAB11FIP1, DMWD, COLGALT2, TRAFD1, HECTD4, CMTR1, HS1BP3, STK10, STK38, FOLH1,
CASP9, POMT1, WARS1, BPGM, SLC29A3, MYO5A, SIRT1, RPS6KA2, HINFP, TSPAN5, ST6GALNAC2, SPRR2B, DDRGK1, RFNG, SCPEP1, PTS, CEMIP2, C2CD2, ARID3A, HPS1, MYH9, FAM193A, TECPR2, NINL, KRT3,
MICAL1, CCDC22, IQCB1, GMPPA, FBXW4, LSR, REXO2, CENPT, MUTYH, ARHGEF28, KIF3B, NDST2, GABARAP, DKK3, PLAC1, OSGIN1, INPP5D, FAM246A, MLF2, RASAL2, ACTMAP, KIR2DS2, KRT23, NSD1, TPST2,
CYB5R1, BAX, ABCC1, APH1B, EXOC3, GATAD2A, DMPK, CAVIN1, OVCA2, LYRM1, TBC1D19, EPHA2, RHBDF1, MPST, LPIN2, TMEM268, DUSP4, GOLGA1, DZANK1, MMP24OS, ZRSR2, EPN3, CLCA2, CHRNB1, SPECC1L,
BABAM2, RNF103, KLC3, CYB5R2, HECTD3, FBXO42, PPP1R13L, XPC, IDUA, AMIGO2, TUBG2, MXRA5, PRX, N4BP3, IRF7, BRINP1, TENM3, ROGDI, DSG3, ZNF185, TSPOAP1, RUNDC3A, ULBP1, TTC17, ADAP2,
RUNX3, PLA2G6, MISP, PDCD1LG2, G0S2, STUM, TMC5, FGR, PRSS23, SSR4, ZNF646, COL4A5, ZNF415, TLE3, TACC2, B3GNT3, RASGRP1, SPSB3, KLRG1, CLDN4, SLC75A1, RNF187, PPCDC, RING1, ORAI3,
TNFAIP1, RUSC2, HDLBP, ITGAM, ZNHIT6, PIAS3, ALX3, BRD1, EPHB3, FOXJ2, PSG5, GRM3, ANXA8L1, CSNK1E, ABCB9, TMEM45A, RCBTB2, SSTR3, RND1, ZNF821, OGT, TJAP1, CYP26A1, KRT6B, CDC42EP1,
KLHL24, GJC2, LPGAT1, KIF17, PDLIM2, INHBE, SLC16A6, IL36RN, TTBK2, EIF4G3, TARS1, PLEKHG6, ZC4H2, MINK1, FSTL1, SLC2A1, MTMR14, BCAS4, PDE1B, ASAP3, PRKAB2, EML3, DENND2D, SEPTIN5, STAT4,
CHRFAM7A, PRSS22, NRIP2, STX4, CD160, PTP4A3, BCL2L1, MOCS1, PRKCH, CNKSR1, OSBP, ABCA7, GATA3, SUGP1, ZBTB17, CLDN5, ALAS2, MANSC1, DYNC1LI2, TOB1, ZCCHC8, GALNS, PI4KB, PYGB, IER5,
LRRC41, EDEM1, TMEM265, HOXB13, SLC48A1, GATA2, ULBP2, STX18, COLQ, NRSN2, FLNC, LIMK2, JARID2, CLIP4, CNPY4, EIF2B4, APOL6, KIR3DL2, AGPAT4, CTF1, PPP1R9A, LOXL1, CUL7, WDR13, TSTD1,
FBXW7, PIP5K1C, ZC2HC1A, CAND2, ARMCX2, IL4R, ZBTB22, INTS3, GOSR2, DUSP3, DAAM2, TJP1, MYL5, INO80B, RAP1B, SRPK3, KPTN, CES1, GGTLC1, MUC3B, TMEM63A, FLRT3, NCDN, COL16A1, DAPP1,
MYL6, HBEGF, VPS51, MAFF, CEP104, NDOR1, TRIAP1, HDAC7, SULF1, PLBD1, TCF15, KLF5, SEC16A, ZC3H12A, ADGRD2, SULT2B1, APBB1, WWP2, CYP11B2, LZTS3, SEL1L3, NKAPD1, CNTN2, RBP3, MAGEL2,
CYTH2, PFKFB4, ARMH3, OR1F1, BCORL1, FAM50A, WDTC1, LTC4S, ADAP1, EPHA4, PLEKHA5, ABL1, AP1G2, ZNF79, ZNF202, GON4L, PNPLA6, GSTZ1, CTSF, DELE1, SMURF1, KIR2DS4, TUT1, CRY2, ABCC10,
ABHD8, CYTH1, CPT1B, KIAA0319, DIXDC1, WDR44, SH3GL1, PODNL1, FAM53C, GPR137B, OTUB1, ASB1, ARSA, CNN1, AKR1C1, DYNC2H1, ANKRA2, PDZK1IP1, PPP1R15A, SPRR3, TGM3, PPM1A, DPYSL4, TOR1B, SPRR1A,
ZFR2, HTR6, RALA, ZNF197, HERC6, ITCH, CDK19, POLR3B, RIPOR2, CSRP1, SMPD3, SUCO, KDM5C, MAN2A1, KDM6A, KLHDC4, APOD, GRB10, TNFSF9, FLG, CLCN4, VASH1, ZNF419, LTB4R, LCK,
PEX16, PXDC1, FAM131A, MZB1, MARK4, CPSF4, TIGAR, CTSW, KRT9, COG2, HYOU1, MKNK1, INPP4B, TULP3, CDC73, NECAP1, DNAL4, ARFGAP3, QRICH1, COPG1, TSPYL2, HMGCL, EFS, CSTA, PACS2,
PNMA3, INPP5J, NAPSA, UPF3B, IL23A, WWC3, CHRNG, YPEL1, PDE1C, OTUB2, SSBP2, RHOF, ABCA5, NKX3-1, LTK, PBX2, FNDC4, MARCHF3, YBX3, RBM41, LRRK1, GZMM, EFEMP2, DCTN1, MYBPC3,
CDKN2B, CCDC93, PLXNA1, SIK2, CDIP1, ARHGEF18, CLSTN3, PLPP2, DAPK3, TNFRSF1B, PPP1R16B, HCAR3, EHD2, HCFC2, SLC25A22, CATSPERH, TTLL7, DNAJB14, IFT20, PYCARD, DNAJB9, CD8A, YIPF3, SLC67A1, COL9A2,
CTSZ, CLCN7, LMAN1L, PLAAT3, ROM1, CHRNA10, LGALS7B, JAM3, TMEM184B, CERK, PHF1, VILL, MAPK3, KCTD15, ZFP64, CES2, LOC122526780, KLF4, NAA60, TNFSF15, BRF2, ZNF276, RAB5B, RNF19B, TRADD,
CYP2W1, SGTA, MEGF6, PSG2, RAB40B, STUB1, SLC38A2, NOP53, ZSWIM8, HGSNAT, JUND, ACVR2A, ZNF365, DIP2A, ST6GALNAC4, AHSP, HAX1, USP47, LY6G6C, TOR1A, VPS37B, KIAA0930, TM4SF20, KIR2DL5A, CLTB,
ZNF426, BEST1, SAA2, TFIP11, TIMP2, UBXN7, FAM13B, FAXDC2, METTL25B, PERP, FURIN, PLEKHG3, ZNF764, G6PC2, ZC3H7B, ZDHHC4, RAB32, GSTM3, TTLL1, TCP11L1, ASS1, MED13, EPHX1, VPS16, CRCT1,
BTG1, TGFA, FKBP6, FZD10, EFNA1, TM7SF2, NPC1, MKNK2, UBE2Q1, MINDY1, ZNF140, CBX4, ESYT1, PCDHA10, TTLL3, RRAS, CST8, KIF1A, EP300, OPRK1, BRD9, CRAT, NR5A1, ELL2, GHRH

Decreased expression (1000):
CDC20, PLK1, UBE2C, CDC45, CCNB2, STMN1, CDK1, KIF20A, POLE2, KIF14, PSRC1, CCNA2, MCM3, AURKB, DCK, LBR, ASPM, BIRC5, CENPA, AURKA, NCAPH, DLGAP5, TOP2A, GINS2, MAD2L1,
HJURP, CCNB1, CDCA3, OIP5, SPC25, PBK, CDKN3, FBXO5, TPX2, FABP5, NUP85, KIF11, CDC6, MSMO1, HMMR, PARP1, TTK, HSPD1, MYBL2, KIF23, C1QBP, RFC2, KIF15, NEIL3, HAT1,
INSIG1, IARS2, KIF4A, DEPDC1, ASF1B, KIF18B, PSMG1, ATAD2, CCNF, CDK4, MCM10, NCAPG2, TRIP13, UBR7, HADH, DHFR, TACC3, ALDOC, HSPA8, PRC1, NUSAP1, NCAPD2, MKI67, NEK2, SUV39H1,
KIF18A, CDCA8, RACGAP1, CEP55, PIMREG, PARPBP, ERCC6L, RFC3, NT5DC2, RPA3, TMPO, PARP2, MCM6, VRK1, EXO1, HOXA5, FEN1, MSH2, MCM5, HDAC2, CHAF1B, HMGB2, SDHB, TK1, SH3D19,
CDT1, CBX3, TIMM9, SPDL1, LMNB1, SPAG5, NDC80, CENPN, SMC4, HNRNPA2B1, BID, FANCI, MCM4, CDCA4, FIRRM, DBF4, SNRPA, HMGCS1, PGM1, CD320, NUP93, DONSON, TIPIN, ZWINT, CHEK1,
FOXM1, RRM2, WDR76, HACD3, YKT6, GINS1, MIS18A, SHCBP1, CBR3, GTF2A2, PAFAH1B3, DTYMK, OXA1L, DSG2, CDC25C, MRPL17, CENPU, SKA1, NUP37, NUP205, HSPE1, EZH2, PLK4, TROAP, PDSS1,
RRM1, ZDHHC6, ZMYM1, TRAPPC3, TSPAN3, ARHGAP11A, MNAT1, POLR3K, TSEN2, FASTKD5, MRPL16, UCHL5, MSRA, POLA2, TMX1, DNAJC9, EPB41L2, BORA, CENPF, SNRPA1, DSCC1, CKS2, ECT2, CTNNAL1, CENPI,
ZWILCH, CYCS, AMDHD2, COL4A1, ECHDC1, SLC35F2, GTSE1, MRPL3, PTTG1, EBNA1BP2, OSGEPL1, POLA1, BRIX1, PCCB, SOAT2, ENOPH1, ORC6, RMND1, NDC1, PTMA, DUT, CENPQ, LDHD, TUBA1B, PCLAF,
NUP43, PGAM4, KIFC1, CASP8AP2, SAP30, WDR12, TDP1, GEMIN2, MCM7, ITGB3BP, BLMH, PAICS, GPHN, MDH1, PTGES3, UNG, SNRNP25, POLD1, TFDP1, CENPE, HNRNPF, MRPS7, NUBP2, NDUFS3, TRMT11,
ELP4, DNMT1, ATP5F1C, CKS1B, BRCA1, DNAJC5, PYGL, KPNA2, CETN3, DSN1, IPO7, PROS1, RBMX, RFC4, COQ3, ARL6IP1, XPNPEP1, SSR3, LSM6, NCAPG, HNRNPAB, WDHD1, PCBD1, BUB1, FKBP5,
PEX3, E2F8, HMGB1, ELOVL6, PAXIP1, NCAPD3, SRSF2, MYC, PGRMC1, KIF22, MELK, ELAVL1, INCENP, FASTKD3, HMGN2, CRYZ, CHRNA5, GMNN, CDK2, CHEK2, LSM5, LSM3, APEX1, RAD54B, MRPL39,
ADI1, ABCE1, MTHFD1, CA9, ATG5, PSIP1, BLM, RSU1, PSME1, CDC7, OXCT1, ANP32E, SELENOT, HSP90AB1, TRMT5, EPHB2, YEATS4, KDM1A, PLA2G2A, PLS1, RPIA, NUP160, TRIM9, RMI1, DARS2,
CAPRIN1, MRPL42, MSH6, HMGN4, CCT8, ANAPC1, PSMA3, TOMM22, HMGB3, DEK, CENPM, MRPL12, PLSCR1, RFC5, PPP2R3C, XRCC5, PCDHB11, NIF3L1, SDHAF3, FAM216A, LARP7, SNX5, CLN6, NOP16, CKAP2,
MRPS16, PMS1, NAT10, PCMT1, PRCP, ANXA2, DTL, LSM2, ASF1A, NDUFB6, NASP, MOCS2, IDI1, COL4A2, PCNA, MPHOSPH9, GPN3, ENY2, NPM1, TMEM109, NUS1, ACYP1, ADD3, TUBB, CPNE3,
SLC25A46, BCCIP, AIFM1, SORD, LDHA, KIAA0586, VDAC1, UBE2S, SNRPE, COX16, PSME2, RAD51AP1, GCSH, ENO1, IFRD2, SIVA1, PPA1, ISOC1, TMA16, ELOVL2, GSTO1, HNRNPA3, TUBA1C, AUNIP, SUV39H2,
COMMD10, PAGR1, PAQR4, ZNF83, POLR2K, S100A4, TMEM243, SLC37A4, DBR1, SYPL1, AXIN1, SRSF10, BACE2, SNRPF, ACOD1, POP5, NUP54, CACYBP, B4GAT1, NPC2, F2R, APOO, ATP5MC3, UXT, PFAS,
MAT2B, H2AZ1, GRSF1, HSP90AA1, THEM6, EXOSC9, C1GALT1C1, USP1, DNAAF2, WDR82, PRKD3, TP53RK, PRMT3, EIF4E, ANAPC15, CCT5, NNT, NOLC1, MRPS30, GGH, ADGRB3, NUP62, LOC102724594, ATP5PO, RBBP7,
ATG3, QRSL1, NEMP1, AIMP1, SNRPD2, ABCC4, SRSF1, MTTP, GPD1L, CENPX, COA1, UQCR10, USP39, DDX46, DNA2, SLC25A40, MPZL1, NSMCE4A, KNTC1, MTIF2, NME4, RAB27A, TP53, SYNCRIP, NETO2,
HNRNPD, AHSA1, GALP, ACSL3, TRA2B, ACOT9, TCERG1, GINS3, CDC123, SMIM8, EML4, TGFBR2, PHOSPHO2-KLHL23, PDHA1, DPYD, RANBP1, CDKAL1, PDCD2, ATP5PF, SF3A3, TUBG1, FDFT1, OXSM, SNX1, HOXD10,
ITGAE, CENPS-CORT, HOXA2, DCPH1, GEMIN6, HAVCR1, SCML1, NOL11, TBP, SOCS5, PSMD12, PSMG2, RBL1, ERAP2, RPRD1A, GPSM2, TMEM14A, SPARCL1, IL13RA2, PA2G4, SSBP1, DPY19L4, PEBP1, PRELID3B, GFUS,
ATAD5, ZSCAN5A, SLC30A10, CCT4, FABP1, TUBGCP4, COQ2, EXOSC8, GTF3C3, SLBP, EVL, LOC112694756, SUPT16H, RUVBL2, MTCH2, RAB33B, RFWD3, CBFB, PAK1IP1, CCT6A, SLC27A2, HMGN1, CDC25B, TEX30, TRH,
CDK6, ABT1, RPP30, PDIA3, TSPAN6, PUS1, EN2, HSPA14, SUB1, DCTPP1, PDE3B, HPRT1, TOMM6, APIP, SNUPN, NDUFA10, NUP133, SLC25A10, GDI2, DDX39A, PRDX4, STX10, TDO2, NDFIP1, EDNRB,
NUP107, U2SURP, CISD1, CS, XRCC6, ATP5F1A, TIMP1, CARMIL1, XPO1, CLCC1, POLR1F, HNRNPR, HIBCH, TXLNG, TRAP1, RUVBL1, CDC25A, PRKDC, RTRAF, IMPDH2, CHAF1A, MAIP1, SCD, EMC8, PDCD5,
VBP1, CCNC, RBBP4, SLC25A3, AKT1, SCARB1, SCRG1, TMEM50B, TCP1, CHCHD2, ARPC5, TCTN1, PRPF31, TUBB4B, SRP9, CCNE2, FAM3C, NOAZFP, POLK, LSM4, HILPDA, MRS2, PDIA6, PRPF19, UTP20,
MRPL19, BRCC3, PMP2, LOC124905557, CKAP5, SRMS, HTD2, NLRP2B, APEH, PGK1, CR2, PRMT1, MTERF3, DHTKD1, VPS26C, SKIC8, RAI1, UGP2, TSFM, TRIM28, MT-ND5, APPL1, BARD1, FAM20B, AP1B1,
TIMM23, SLIRP, CFI, CUL1, ST3GAL6, GART, MEX3D, CSPG5, NSA2, CDC42EP4, HMGCR, ANAPC10, TMCO1, CYP2R1, PRPF4, PALS1, GDE1, NSD2, SMARCE1, MRTO4, FCF1, RPS6KA3, BAALC, MRPS22, BUD23,
PTK2, CYP51A1, AGPAT5, RIPPLY2-CYB5R4, EIF3I, LANCL2, FXN, EXOC5, HIRIP3, NOL4, JPT1, NSDHL, BUB1B, CD44, SUCLG2, TUBA1A, DNM1, LAMC1, WEE1, DNMT3L, RCC1, CHORDC1, DDX1, TEDC2, LIN7C,
GPAA1, CYREN, PDK4, PSMA2, APOC3, MAPK9, NTAQ1, LHX2, SNX10, MRPL23, PYY, SPPL2A, ETV1, SMAD9, LAMB1, SRBD1, TXNL4A, RIDA, PNN, TTI1, MBIP, HNRNPM, NDUFB3, ANKRD28, ANP32A,
HNRNPDL, PLSCR4, JPT2, NFYB, ARHGAP15, ABHD3, KIF20B, ZBED8, SLC19A1, FUS, IL1RAP, SIGMAR1, PRIM1, UQCRC2, GNL3, CCT2, GTF2E2, TMSB10, DNAJA3, THAP11, RBM14-RBM4, PSMA1, GAP43, LYSET, ORC3,
TLCD3A, DCAF6, CEP43, CEP170, PSMD1, GATC, PHTF2, FKBP3, SEPHS1, HELLS, GJD3, RNGTT, PPIH, TASOR, FANCC, RPL39L, ART3, FBL, PLOD2, ZNF107, RNASEH2A, EGLN1, HS3ST3A1, ARHGEF6, UBXN8,
EEF1E1, FAF1, BCS1L, SNTG1, PRRX1, DNAJC24, PYCR3, ZNF207, LOC128966570, STIL, TIA1, PXMP2, NMD3, GNAQ, DHX29, PCOLCE2, ABCG5, ERO1A, SDF2L1, PPP2R5D, HLA-DRB4, PSMB1, NHP2, RAD51, SNRPG,
GLCE, RRS1, SPG21, SERPINC1, BTBD1, TM2D3, CPAP, PPARG, SEPTIN7, ISOC2, EID1, CDC23, ACLY, SPTSSA, CANX, INPP5F, MCUB, TBL1XR1, PRDX3, TUBGCP3, MRPS34, HSD17B12, GYS1, TXNL1, NAALAD2,
CSTF3, NDUFAF7, LGALS14, EIF2S1, PDHB, MYCBP, TPR, MLLT10, PLCE1, MRPS27, GCA, BMPR1A, SEPTIN9, TPK1, AK4, POLR2F, NEK4, SULT1E1, ARHGDIB, KLHDC8A, VANGL1, HNRNPK, TRMT61B, TCFL5, IMP4,
MRPL35, SOD1, TAF9B, PRIM2, FKTN, CALR, AIDA, OLA1, HIPK3, ANP32B, ARHGDIA, TUBGCP5, BCKDHB, UQCRFS1, SLC35A5, POLR2L, ERH, TKT, PHB1, ATP5F1B, UBE2N, NUDT1, NCBP2, ING1, HDDC2,
HYAL2, UQCRC1, UBIAD1, SLC25A5, ATP1B1, G3BP1, ILK, YBX1, SPTLC1, LAMTOR3, NUBPL, IDH3A, NSMAF, ARPP19, PSMD14, NCBP1, ACY1, ATP5PB, MRPL58, YWHAH, SSB, DCTD, TFAM, CCT7, NR1H2,
GRPEL1, TOMM20, SUMF2, MTPAP, TASOR2, GEMIN4, ECI2, DNASE1L3, CHL1, YME1L1, NMI, LAS1L, GPR88, ATP13A3, ANKRD10, POLR3G, LRP8, TMT1A, FOXN2, FASTKD1, AUH, NXT1, GRID1, COASY, MPHOSPH10,
BAG2, NOVA1, ZBTB25, CSPG4, PSMC3, TIMM8A, UBA2, MDFIC, MRPL18, HEATR3, PPA2, PRR5L, PSMC2, ZNF143, ABHD10, CTSS, MRPS15, MBNL1, LAPTM4B, EIF4A3, MYO19, BCAP29, RCAN2, BAZ1A, EBAG9,
RRP1B, TMEM97, TRDMT1, DMAC2L, ABCD3, PIGZ, DARS1, MEMO1, RHOA, PHKB, P2RY1, EIF3E, LGR4, RUNDC3B, SLC43A3, ARHGAP19, CNOT8, PDCD6, SRSF3, GTPBP8, TMEM177, NCKAP1, RB1, TMED2, B4GALT6,
SCML2, HOXA4, CCDC47, ADSS2, TMEM14B, MCMBP, PON2, GLYR1, CSE1L, CBR1, ADGRA3, SLC27A5, ENPP2, CD58, FOXRED2, ANGPT1, CDKN2C, SMYD2, DLAT, CHPT1, CHI3L1, SEC23A, PTPRJ, ARPC1A, CENPC,
CPSF6, CCDC102B, TRAIP, RNF130, RPP25, FANCA, HEATR1, FABP7, FANCG, S100A3, PTCD3, APOBEC3A_B, CD302, CHAD, LMBRD1, AGPS, BZW1, NEDD4, FUCA1, ITGB6, ELANE, STOML2, PPP1R8, DHX15, DDOST

Gene set: CRCGN016_MCF10A.WT.HP_24H:A20
n-hydroxy-2-acetylamino?fluorene 33.3 um perturbation at 24 h in MCF10A.WT.HP (Carcinogenome)
